Organism: Homo sapiens
Source: Enrichr library Microbe Perturbations from GEO
Set type: genes differentially expressed after infection
Resource: http://www.ncbi.nlm.nih.gov/geo/

Up-regulated or higher (202):
ACTB, ADAR, APOL1, APOL3, B2M, BATF2, BST2, BTN3A2, C6orf62, CARD16, CASP1, CCL2, CCL5, CCL8, CCND3, CD164, CD47, CEBPB, CHMP5, CLIC1, CMPK2, CNP, CXCL10, CXCL11, CXCL8,
DDX60, DDX60L, DENND5A, DNAJA1, DTX3L, DYNLT1, EFEMP1, EIF2AK2, EPSTI1, ERH, FTH1, FTH1P5, FTL, FYTTD1, GBE1, GBP1, GCH1, GMPR, GNG5, GOLM1, GSTO1, H2AC19, HERC5, HES4, HIF1A,
HLA-A, HLA-B, HLA-C, HLA-E, HLA-F, HLA-G, HLA-J, HMOX1, HSP90AA1, HSPA1A, HSPA8, HSPE1, ICAM2, IFI16, IFI27, IFI27L2, IFI30, IFI35, IFI44, IFI44L, IFI6, IFIH1, IFIT1, IFIT2, IFIT3,
IFIT5, IFITM1, IFITM2, IFITM3, IFNB1, IL15RA, IL6, IRF7, ISG15, ISG20, LAMP3, LAP3, LAPTM4A, LGALS3BP, LGALS9, LGMN, LINC00520, LOC389199, LY6E, LYSMD2, MCUB, MLKL, MMP1, MT-ATP6, MT-CO1,
MT-CO2, MT-CO3, MT-ND3, MT-ND4, MT1F, MT2A, MX1, MX2, MYD88, MYL12A, MYL12B, NAGK, NCOA7, NFKBIA, NLRC5, NMI, NQO1, NT5C3A, OAS1, OAS2, OAS3, OASL, OPTN, PARP12, PARP14,
PARP4, PARP9, PGAM1, PLAAT4, PLSCR1, PMAIP1, PNPT1, POMP, POTEKP, PPA1, PRDX1, PROCR, PSMA3, PSMA4, PSMA6, PSMB10, PSMB8, PSMB9, PSME1, PSME2, PTX3, RBCK1, RIGI, RNF114, RNF149,
RNF213, RPL26, RPL39, RPL41, RPS18, RSAD2, RTP4, SAMD9, SAMD9L, SAMHD1, SAT1, SCARB2, SECTM1, SERPINE1, SHFL, SLC15A3, SLC25A28, SOD2, SP110, SQOR, SRGN, STAT1, STAT2, STOM, TAP1,
TDRD7, THEMIS2, TIPARP, TLR3, TM4SF1, TMEM123, TMEM50A, TMSB10, TMSB4X, TNFSF10, TNFSF13B, TPT1, TREX1, TRIM21, TRIM22, TRIM25, TRIM5, TUBB4B, TXNRD1, UBA7, UBC, UBE2L6, USP18, VCAM1, WARS1,
XAF1, ZNFX1

Down-regulated or lower (398):
ACO1, ACTG1, ADI1, ALDOA, ANP32B, ANXA1, ANXA2P2, ANXA5, AP2M1, APLP2, ARF4, ARHGDIB, ARL6IP1, ARL6IP5, ARPC1A, ARPC2, ATP1B3, ATP5F1A, ATP5F1B, ATP5F1C, ATP5MJ, ATP5MK, BANF1, BASP1, BEX3,
BMX, BTF3, BZW1, BZW2, C19orf53, CALM1, CALM2, CAPN2, CAPNS1, CAVIN1, CCNG1, CCT3, CCT7, CD59, CD93, CDH5, CDIPT, CDK2AP1, CFL1, CHCHD2, CHMP2A, CHP1, CLDN5, CLIC4, CLTC,
CNN2, CNRIP1, COL1A1, COL1A2, COL3A1, COL4A1, COL4A2, COL5A1, COL5A2, COL6A3, COL8A1, CORO1C, COX4I1, COX6A1, COX6B1, COX7A2L, COX7C, CS, CSRP1, CTHRC1, CXCR4, CYB5R3, CYTOR, DAD1, DANCR,
DKK1, DPYSL2, DSTN, DYNLL1, EEF1A1, EEF1B2, EEF1D, EEF1G, EEF2, EFNB2, EIF1, EIF2A, EIF2B2, EIF3CL, EIF3E, EIF3F, EIF3H, EIF3I, EIF3L, EIF4A1, EIF4A2, EIF4B, EIF4H, ENO1, EPAS1,
FABP4, FABP5, FAU, FBL, FBN1, FHL2, FIS1, FLNA, FN1, FOLR1, FRMD6, FSCN1, FSTL1, GABARAP, GALNT1, GAPDH, GARS1, GASK1B, GDI2, GJA1, GLO1, GNAS, GNB1, GNG12, GPX1,
GPX4, H2AZ1, H3P6, HHIP, HINT1, HK1, HMGN1, HMGN2, HNRNPA1, HNRNPA1L2, HNRNPA3P1, HNRNPAB, HNRNPC, HNRNPK, HSP90AB1, HSPB1, IARS1, IER3, IGFBP3, IGFBP7, IMPDH2, ISCU, ITGAV, JPT1, KCTD12,
KDELR2, KDELR3, KPNA2, KRT18, LAMC1, LAMP1, LASP1, LDHA, LDHB, LGALS1, LOC100505584, LOC100505937, LOC728825, LOX, LOXL1, LSM7, LTA4H, LTBP2, LUZP6, LXN, MAGED1, MARCKSL1, MEST, MIF, MMADHC,
MORF4, MORF4L1, MRPL24, MRPL3, MRPL33, MRPL36, MRPL51, MRPS24, MSN, MT-ND2, MT1E, MT1HL1, MTCH1, MXRA7, MYH10, MYH9, MYL9, NACA, NAP1L1, NARS1, NDUFA13, NDUFS5, NDUFS6, NEK7, NHP2,
NME1, NME1-NME2, NNMT, NONO, NOP10, NOP53, NORAD, NPM1, NPTN, NSA2, NTN4, NUCKS1, OAT, OAZ1, ODC1, OST4, OSTC, OXA1L, PABPC1, PABPC3, PABPC4, PAPSS2, PARK7, PCLAF, PEA15,
PECAM1, PFDN5, PFN1, PFN2, PHB2, PIR, PLS3, POLR2L, POSTN, PPDPF, PPIB, PPP1CC, PPP1R18, PRAG1, PRSS23, PTMA, PTMAP5, PTP4A2, PTTG1, PTTG1IP, PXDN, QARS, RAB13, RAB1A, RACK1,
RALA, RAN, RBBP7, RCN1, RFLNB, RGS3, RGS4, RHOA, RPL10, RPL10A, RPL11, RPL12, RPL13, RPL13A, RPL13AP6, RPL14, RPL15, RPL17, RPL18, RPL18AP3, RPL19, RPL21, RPL22, RPL22L1, RPL23,
RPL23A, RPL24, RPL27, RPL27A, RPL28, RPL29, RPL3, RPL30, RPL31, RPL32, RPL35, RPL35A, RPL36A, RPL38, RPL4, RPL5, RPL6, RPL7, RPL7A, RPL8, RPLP0, RPLP0P6, RPN2, RPS11, RPS12,
RPS13, RPS14, RPS14P3, RPS15, RPS16, RPS17, RPS2, RPS20, RPS21, RPS24, RPS25, RPS26, RPS27, RPS29, RPS3, RPS3A, RPS4X, RPS5, RPS6, RPS7, RPS8, RPS9, RRAS, RRM2, RTL8C,
RTN4, RTRAF, S100A10, S100A16, SEC11A, SEC13, SEC14L1, SELENOW, SEPTIN2, SET, SF3B5, SH3BGRL3, SKP1, SLC20A1, SLC25A3, SLC25A5, SLC25A6, SLC38A2, SMS, SNHG16, SNHG6, SNRPD2, SOD1, SPOCK1, SRP9,
SRPX, SRSF9, STUB1, SUMO2, TAGLN, TAGLN2, TAX1BP3, TGFBI, THBS1, TIMP1, TMA7, TMBIM6, TMED2, TMEM230, TMEM258, TP53I3, TPI1, TPM1, TRMT112, TSPAN13, TUBA1A, TUBA1B, TUBA1C, TUBA3C, TUBB,
TUBB6, TXNDC5, TYMS, UAP1, UBA52, UBB, UFC1, UQCRC1, UQCRH, UQCRQ, UROD, VAMP3, VCAN, VDAC2, VIM, WDR1, YBX1, YIPF5, YWHAB, YWHAE, YWHAQ, YWHAZ, ZMPSTE24

Set: Trypanosoma cruzi_human_endothelial cells_GSE13791_microbe:244
Study: GSE13791
